RS-39604
Homo sapiens, Enrichr library LINCS L1000 Chem Pert Consensus Sigs

Set type: genes differentially expressed after treatment with a drug or compound
Resource: https://maayanlab.cloud/sigcom-lincs/#/Download

Up-regulated or higher (245):
DAB2, HCFC1R1, RDH11, FN1, COL4A5, PLCXD1, XBP1, ENPP1, WBP2, SEMA6A, GREM1, FASN, CHAC1, PDZRN3, SEMA4C, FADS2, RNF114, DBI, SCGB2A1, TGFBR3, PRKCD, RASL12, PTGDS, FGFR1, CLIC4,
HSD17B7, CST3, OSR2, SC5D, MAP7, CDC42EP4, TBL1X, LDLR, SORBS1, ZKSCAN1, TBC1D8, LRIG1, SRC, SLC24A3, HNMT, CX3CR1, KCNE4, SCUBE2, ARMCX1, TSC22D1, LSS, WASL, REEP1, L1CAM, HMGCR,
RBPMS, TM7SF2, PLXNC1, GDF15, VGLL4, NRCAM, AGT, SLC1A3, TBX3, TRAF5, ELMO2, AHR, CEBPB, SCML1, PCP4, CLU, PLAGL2, C3, SQLE, TNS3, BASP1, SCD, SPRED2, DNAJB1, SERPINI1,
SEMA4D, CDKN1C, SERPINF1, SLC7A11, MAST4, PRUNE2, MID1IP1, FDFT1, SETD5, GNAS, SPON1, ATP9A, PLPP3, HSPA1A, FDPS, LGALS3BP, TNNT1, IGF2R, EEIG1, FNBP1, OLFML3, EPS8, IER5, TPP1, STK26,
INSIG1, TIMP1, HSD17B14, PHGDH, ASRGL1, CAMK2N1, SELENOP, IFI27, DTX4, MMP3, GMPR, FBLN1, EGFL6, IRS2, TNFSF10, TIMP3, CLDN3, ENPP2, ESR1, AMACR, FBXO2, IDI1, ELOVL6, CCNG2, MYC,
FOXO3, ALDOC, GLRX, HMGCS1, CEACAM5, MVP, LPAR1, PEG10, SPOCK1, PLXNB1, DES, SREBF2, OLFML2A, TXNDC9, MSMB, SLCO3A1, TFPI, PRKAR2B, NEU1, GAS1, AKR1C2, S100A14, TJP2, ITPRID2, SOX9,
ERG28, PANK3, RTN2, CXCL10, SOBP, SMARCC2, QPRT, TCTA, CDK19, RAD9A, CYP51A1, GREB1, MEIS2, COLEC12, SLC39A6, NPIPA1, ERBB3, LPIN1, TFF3, HMOX1, ECM1, ACACA, KCNN2, CFB, NSDHL,
ATP2A2, NR2F2, ACKR3, COL16A1, FOXO4, EPB41L3, MITF, CGA, PRSS8, GOLGA4, G6PD, DHCR7, FZD5, EBP, RRBP1, SQSTM1, CD99, MEIS1, RAI2, NEFH, EMX2, NPC1, ETS2, HIVEP1, FBXL12,
DDIT4, CLCN6, ARHGEF40, IDH1, PIR, EFR3A, STXBP6, APOD, AZGP1, RET, LPP, ATP1A2, STAT6, HERPUD1, TNFAIP2, GABRE, DACH1, FADS1, PNPLA3, ACAT2, MYO1D, NKX3-1, DDIT3, FAM117A, GCH1,
CST1, ARHGEF3, STX3, C2CD5, TMEM97, PBX1, TFF1, KANK1, ACSL3, KIF1A, MSMO1, AKR1C1, PITX1, SCPEP1, SLC2A6, SREBF1, DHCR24, PIK3C2B, BAG3, DPYSL2

Down-regulated or lower (248):
MRPL15, BGN, P2RX5, CD69, SRP72, CRYAB, TGFBR2, WIF1, UFC1, MT1G, CASP4, NPM3, ALCAM, NME1, GINS2, FCGR3B, LPL, COLEC11, STT3A, MT1E, TBC1D31, GLIPR1, DUSP1, PAQR3, ERGIC2,
SDHAF3, REEP5, PDAP1, MT1H, ZDHHC6, JADE1, FKBP10, DCXR, RMDN1, YME1L1, EIF2S3, CFI, UAP1, SLC25A15, VNN1, CDC45, SSR1, SQOR, G0S2, GLMN, EIF5, PLS3, RBP1, TFPI2, CENPU,
CCL18, TUBB6, EREG, CLEC4A, MT1X, RNF11, ID1, LAMC2, RFC5, DNAJC9, STXBP2, HNRNPA0, S100A9, ITFG1, AEBP1, NETO2, CYP24A1, SDC2, HCLS1, FPGS, PPP1R14B, S100A7, COL1A2, CD53, PHKA1,
GTF2H4, SLC25A14, ATP6V1D, CBFB, CSGALNACT1, IVNS1ABP, ICAM2, MT1HL1, CCN2, FABP5, LMNB1, GOLT1B, ACOT9, FRG1, OGFOD3, IL27RA, VDR, DLST, MCOLN1, CHST15, MRPL20, ALG6, CTSS, MCM5, P4HA1,
DCBLD2, NIP7, TSPO, PLBD1, AQP9, MTHFD1, DPH2, EMP1, PTDSS1, PGGHG, S100A8, DCPS, GRWD1, ESM1, TMED9, GPI, KCNJ16, POLE2, CLEC11A, CCN1, AP1S1, SMURF2, ID3, FOSB, CD96,
HOMER1, UTP14A, RRAGD, CXCL8, PCDH9, TMEM45A, HAL, THY1, POLE3, IGFBP1, UBE2E3, ZNF32, RGS4, CENPN, CA2, GSAP, ANXA1, MGP, PPT1, CAV2, RIOX2, ABCG1, C4BPA, ARHGDIB, MAD2L1,
CLTB, P3H2, CTSZ, DAD1, HMBS, VAMP5, PLEK2, EIF5A, CXCL2, TMEM106B, GRB14, CD59, PPIH, IL1B, RBM3, GUK1, SDS, NUTF2, RAD23B, PRR7, FAM3C, HEY1, DPYD, CLDN1, GLS,
DNTT, ODC1, ALDH1A3, LTA4H, ADK, SMYD2, WDR41, FAIM, CYCS, BLNK, MT1F, UBR7, TAF9B, POLR2I, DIRAS3, AKAP12, RCAN1, HRG, SELENOW, CYBA, SEH1L, ACADM, POSTN, TREM1, RANBP1,
F12, TAGLN, GALNT10, SLC11A1, ETF1, RFC2, KRT16, FZD6, BPGM, CHPT1, FKBP5, FMO2, ICAM3, SLC35A3, KMO, PSMC3, F2RL1, NUDT11, EFEMP1, RER1, ERAP2, RBM34, ABHD5, PNMA2, ACTA2,
TSPAN5, CHEK1, ACP5, CD48, ANXA6, OSTF1, MAPK1, TAGLN2, DNAJC7, CMPK1, CRIP2, RRP12, RAB5C, DKK1, EXOSC4, HPRT1, GCFC2, AP2S1, TP53I3, RNF14, NPRL2, FXYD5, ITGA4
